# CPC005 VCAP 24H-l-168,049-10.0

Organism: Homo sapiens
Source: Enrichr library LINCS L1000 Chem Pert
Set type: genes differentially expressed after treatment with a drug or compound
Resource: https://clue.io/

Up-regulated or higher (7):
CRBN ITGBL1 ATP6V0E1 CCKAR HEMK1 MIF RFX1

Down-regulated or lower (8):
APOC4 FAM13B GYS1 LOC100287483 ASGR2 ATXN10 GNAI2 AP3S2
